# SST14

Organism: Rattus norvegicus
Source: PTMsigDB
Category: sites that change under a treatment, curated by PhosphoSitePlus

Proteins with sites that go up (1):
- Sstr2 (somatostatin receptor 2): T354 up; T353 up; S341 up; S343 up; T359 up; T356 up; PMID 19389921, 20051480, 21493671, 21330405
